Organism: Homo sapiens
Source: Harmonizome dataset Tahoe Therapeutics Tahoe 100M Perturbation Atlas
Set type: drug perturbation
Association: gene-drug perturbation associations by differential expression of gene following drug perturbation
Measurement: gene expression by RNA-seq

Increased expression (100):
AKAP12, HSP90AA1, HSP90AB1, ERO1A, RNF145, ROBO2, RPS12, RPS2, NPM1, WDR43, RPS6, KTN1, HNRNPU, FLNB, PPP3CA, SETD5, SAMD4A, PRRC2C, NFAT5, HNRNPC, GPRC5A, SYNCRIP, VMP1, ERRFI1, WAC,
BNIP3L, RPS3, RBM39, PPP2R2A, RPS7, ZNF292, MLLT10, PUM1, TPD52, TPM3, PNN, MSN, SRGAP1, DOCK5, SERPINE2, EIF3A, RPS8, HSP90B1, DHX15, RTN4, ANP32B, RPL37A, PAWR, LDHA, MACF1,
NEDD4L, KIF5B, PCBP2, RASAL2, HNRNPA1, AP2B1, CSNK1A1, MAP4K5, BTG1, DNAJC5, GOLGA4, SMURF2, CLU, SNU13, AGAP1, SLC2A3, HDGF, PNISR, YY1, UBR5, CCT5, RPS25, UGCG, CITED2, FXR1,
NUP153, FNBP1L, ITCH, HADHA, KMT2E, AKAP13, P4HA1, YWHAE, BRD2, CABIN1, P4HB, ERBIN, FOXN2, PYGL, SLTM, SREK1, RPS4Y1, HELZ, IGFBP3, LUC7L2, TLK1, SBF2, JMJD1C, BIRC6, FNDC3B

Decreased expression (100):
MT2A, PM20D1, TMSB10, FTH1, HSPA5, TXNRD1, FTL, GRAMD1B, PDE4D, GAPDH, CYP1B1, VIM, RPLP1, TFPI2, LANCL1, COXFA4L3, TM4SF1, FGG, RPL19, PFN1, RPL35A, PTP4A1, ANXA2, RPS20, WWOX,
HNRNPA2B1, RAD21, CXCL8, NCOA7, OSMR, IGF2, TOP2A, SLC38A2, DYNC1H1, YWHAZ, SOD2, MAP1B, SLC7A11, LOC112694756, TFPI, BICC1, RRM2, EDIL3, POLR2A, NRG1, ITFG1, BIRC3, KHDC4, CYP24A1, EEF2,
NFE2L2, S100A10, ZFAND3, NQO1, EIF1, MARCHF6, FUS, LGALS1, BIRC2, EGR1, RPLP0, RFFL, VPS13B, CFLAR, SMOC1, ZNF804A, TNPO1, NAV3, NPR2, SF3B2, HNRNPH1, GSTP1, PNRC1, FKBP10, NPTN,
AARS1, MAP3K20, EFNA5, KYNU, KANSL1L, SIPA1L1, CXCL2, UPP1, SSH1, TTLL10, RPS5, FGB, AGO2, GANAB, ROCK2, HLA-B, APLP2, CDKAL1, RPS21, RPL34, H1-0, SDC4, FLNA, CYTH1, SCD

Set: Procainamide (hydrochloride)_NCI-H2030
Procainamide (hydrochloride) perturbation in NCI-H2030 cell line (Tahoe Therapeutics)
